# Tlr5 KO mouse GSE5113 sample 917

Organism: Mus musculus
Source: Enrichr library Gene Perturbations from GEO
Set type: genes differentially expressed after knockdown, knockout, mutation or overexpression of the named gene
Resource: http://www.ncbi.nlm.nih.gov/geo/

Up-regulated or higher (159):
Hspa1b, Cela2a, Krt18, Fkbp1a, Pla2g1b, Nlrc5, Errfi1, Crip1, Rpl17-ps10, Tent5c, Try5, Asns, Hba-a2, Ly6a, Fmnl2, Mzb1, Klk1, Ctss, Igkv1-117, Thbd, Prdx1, Slpi, Il18r1, Xbp1, Hspa5,
Prss2, Pnlip, Lyz1, B2m, GM2397, Reg2, Pnliprp2, Pmaip1, Cdkn1a, Igkv9-120, Eef1a1, Igkv15-103, Gm2897, Pou2af1, Rps9, Mmp12, Ddx3y, Pxdc1, Ahnak, Rpl34, Ctrl, AY761184, Csprs, Ifit1, Kcnn4,
H2bc4, Ifrd1, Lgals3, Gp2, Tff2, Rpl14-ps1, Gm10268, S100a6, Igkv8-30, Cxcr4, Cel, Mrfap1, Prss3b, Ptges3, Spink1, S100a10, Cela1, Krt8, Gvin1, H2-Eb1, Ifi47, Nupr1, Phgdh, Tspan13, Defa29,
Sdc1, Rpl7a, Iglv1, LOC433053, Cpa2, Sod1, Cfl1, Iglc3, H2-Ab1, Morf4l2, Dmbt1, Sec61b, H1f2, Clps, Hbb-b1, Ifi211, Calr, GM19831, Havcr2, E330020D12Rik, Tgtp1, Iglc2, Rpl38, Igtp, Trim30a,
Igha, Ifi204, Igkv6-23, Cd81, Pdia2, H2-Aa, Ighg1, Ctrb1, Cd79b, Defa5, Rpl4, Eif2s3y, Cd74, Cuzd1, Ighm, Chchd10, Rack1, Clec7a, Igkv6-25, Reg1, Tnfrsf13c, Gm3150, Cpb1, Ssr3, Gbp2,
Ifi202b, Gm5805, Amy2a4, Sycn, Ctrc, Cela3b, Vim, Clu, Lyz2, Phf11d, Gm3373, Cd79a, Defa24, Rpl3, GM19420, Cpa1, H2-DMb2, Scd1, Cd209c, Pnliprp1, Klk1b9, Rpl32, Rnase1, Ier3, Eef1b2,
Rpl13, LOC100048552, Gm12191, Zg16, Odc1, Rpl12, Rplp1, Ywhaz, Jchain

Down-regulated or lower (441):
Hmgcs1, Il1r2, Pira2, Larp4b, Celf2, P4hb, AW112010, Pet100, Arrdc3, 9230111E07Rik, Grn, Ddit4, Igf2bp2, Nup88, Tmub2, Emb, Atp5mf, F5, Inpp5b, Cntd1, Alox5, Aldh1a2, Mdh2, Itgax, Csf2ra,
Vps28, Selplg, Kctd20, Rpl39, Rell1, Tkt, Atp5f1e, Cdk2ap1, Preb, Helz2, Rpl19, Cox6a1, Vcpkmt, Shkbp1, Aldoa, Rps27a, Gltp, Tuba4a, Ndufa3, Tpi1, Gm16374, Acsl5, Pstpip2, Il4i1b, Sh3bgrl3,
Slc40a1, Furin, Nlk, Slc25a20, Zcrb1, Tbc1d2b, Rbms1, Arhgdib, Pink1, Ifitm2, Ca4, Rpl36, Bud31, Adam19, Gpsm3, Myadm, Gimap3, SIGLEC5, Pgam1, Mbd6, Pfdn5, Phlpp1, Plek2, Cyb5a, Ctla4,
Egln1, Brk1, Stmn1, Clec4d, Gata1, Lamtor3, Uba52, Frrs1, H2-T23, Dnajc8, Pkm, Abcb1a, Slfn2, Plin2, Ndufv3, Ndufv2, Smim3, Sirpa, Elovl5, Cass4, Myl6, Itm2b, Ralb, Pla2g7, Gas5,
Apobr, Lsp1, Gba1, Atp5mc3, Dgat1, Elob, Mylk, Ifitm1, Ifi209, Nemp2, Bhlhe40, Dhx40, Rgs19, Cox6b1, Ncf2, Mrps18c, Neat1, Ankrd66, Themis2, Brd9, Rgs10, Ppia, Sdcbp, Cnn2, Treml6,
Arpc5, 3930401B19Rik, Rps29, Cst3, Ctbp1, Fxyd5, Nploc4, Itgb2, Rpl6, Snrpg, Cox6c, Rpl23a, Tmem170b, Fnbp1, Ccl3, Anxa3, LOC100503721, Mical1, Dmxl2, Hnrnph2, Emilin2, Ctdsp1, Arl4c, Samd9l, Rab44,
Clint1, Ets2, Tmem9b, Gm9790, Ctsh, Alcam, Fam217b, Ndufa13, Tex30, Dusp6, Gm10335, Psma6, Gpbp1, Slco4a1, Alas1, Laptm4a, Fau, Upf1, Ndufs3, Pnpla7, Gm8225, Csf1, Insig1, Tuba1b, Vasp,
E430024C06RIK, Mrpl52, Pira1, Stard7, Uqcrh, Cat, Ppdpf, Hsd17b12, Vti1b, Cxcl2, Uqcrb, Antxr2, Ndufa5, Gsn, Atp5f1d, Myo9b, Gpi1, Atp6ap1, Eno1b, Igkv6-15, Hexa, Alox5ap, Sun2, Atp6v0e, Mndal,
Myl12b, Syf2, Capn2, Adamdec1, Ptprc, Wnk1, Tes, Xist, Tprg1l, Tdg, Icosl, Sppl3, Rbis, Dnajc15, Siglece, Rps2, Vbp1, Ptgs2, Notch1, Prelid3b, Srgn, GM3601, BC004004, Nfil3, Fyb1,
Chkb, Gpx1, Ndufa2, Rab32, Slc2a3, Mboat7, Rabgef1, Lad1, Zfas1, Kdm6b, Rnf144b, Cnbp, Cd300lf, Pde3b, Il1b, Atp6v1d, Gyg1, Tyrobp, Zfp251, 1200015M12Rik, Actr3, Pebp1, Gm7536, Hax1, Ubald2,
Hmgn2-ps1, Dtx4, Mob3a, Foxo3, Ccl6, Gsr, Rps6ka1, Ninj1, Tnfaip2, Acap1, Ankrd33b, Hmox1, AU020206, Slc36a4, Smarcd2, Gm2710, Tmem71, Stap1, Ca2, Gsto1, Khdrbs1, Hmgn1, LOC100044627, Fam120aos, Coro1a,
Dcaf13, Cep20, Ccl22, Atp6v1f, Rab8b, Chfr, Sfxn3, Gcnt1, Lst1, Gm8894, Nap1l4, Adgre1, Fabp5, Fscn1, Sipa1l2, Fbxo9, Ccl4, Cox4i1, Birc3, Clec4a2, Atp5mk, Luc7l3, Hmgb1, P2ry14, Ucp2,
9530053H05Rik, Cndp2, Abracl, Ppp1r12a, Prdx5, Fbxl14, Fth1, Ccl5, Zfp384, Zkscan6, Csnk2b, Rapgef2, Snrpe, Ccr7, Sumo1, Rpl36a, Dusp1, Adgre4, Gapdh, Pmvk, Arpc4, Lilrb4a, Ly75, Txnip, Fcer1g,
GM19586, Nopchap1, Rpl26, Cd200, Zdhhc18, Chaserr, Grina, D330040H18Rik, Glul, Gzma, Apol7c, Nedd8, Gm2a, Smpdl3a, Ftl1, Idi1, Pilrb1, Ndufs7, Dennd5a, Msrb1, Fosl2, 1200016E24RIK, Serpinb9b, Limd2, Mrpl24,
Gmfg, Gm10709, Il1rn, Osbp, BC094435, Mrpl41, Traf1, Tmem234, Nap1l1, Cd84, LOC381765, A530017D24Rik, Ppm1h, Rgs1, Egr2, Hck, Psme2, Plek, Atp2b1, Tuba1a, Ncoa7, Slc24a3, Tcp1, Alox15, Ppbp,
Ebi3, Gadd45b, Sin3b, Ero1a, Ncoa3, Ccnl1, Apol7a, Nherf1, Pgd, Icam1, Evi2b, Cish, Rps15, Sephs2, Creg1, Arln, Pla1a, Atf1, Vdac2, Fgr, Ikzf3, Iscu, Edf1, Tma7, Gpr183,
Urod, Atp5me, Cd40, Bcap31, C130050O18Rik, Lamp1, Cyba, Atp5mj, Cd3d, Fgl2, Il2rg, Serpinb9, Itpkb, Mark2, Basp1, Pilra, Prkcb, Cops9, Fcgr3, Hk2, Slc2a1, Sulf2, Sem1, Dnmt1, Ifi27l2a,
Cxcl3, Ffar2, Il22, Cd24a, Cox7a2, Hif1a, Pygl, Ldha, Atp6ap2, Kctd6, Calm2, Dleu2, Ndufb7, Ncf1, Ccl17, Dek

Study: GSE5113
